Gene list: Dexamethasone_SW 1088
Species: Homo sapiens
Database: Harmonizome dataset Tahoe Therapeutics Tahoe 100M Perturbation Atlas
Description: Dexamethasone perturbation in SW 1088 cell line (Tahoe Therapeutics)
Set type: drug perturbation
Association: gene-drug perturbation associations by differential expression of gene following drug perturbation
Measurement: gene expression by RNA-seq

Increased expression (100):
MT2A MT1X HIP1 HIPK2 ERRFI1 HIF1A MT1E GLUL FAM13A TOP1 FOXO1 PIK3R1 FKBP5 TSC22D3 RAB1A BIRC3 PID1 TXNIP ARL6IP1 SSBP2 ABLIM3 DUSP12 FNIP1 TOP2A NEDD4
ACSL1 PDZD2 H3-3B ITGA5 TNKS GBE1 MBNL1 ZMYND8 EMP1 LAMB1 CORO1C LOX STAG2 SRP72 TANC2 RBMS3 ROBO1 PTPN1 ATP1A4 IL1R1 NCOA3 DCN DDIT4 MYOF ZBTB16
RARS1 PDE4D PNRC1 ERBB4 OSER1 JAK1 CALD1 IGFBP7 PHLDB2 FOXO3 FBXO32 ADM HMGA2 ZFHX3 KDM3A IL6ST NNMT MLEC OGA UBR2 KLF9 ZNF608 YWHAQ UBE2E1 MPHOSPH8
CTNND1 SCFD1 TGFBI CSNK1A1 FXR1 ZCCHC7 MBOAT2 GYS1 TBC1D8 MYSM1 AUH PLEKHB2 IGFBP6 MMAB ELF2 DCAF5 ZNF451 FMNL2 NAV2 PALLD TRPC4AP RHOBTB3 TMSB4X COL5A2 AKAP13

Decreased expression (100):
- IGFBP3 (insulin like growth factor binding protein 3)
- VIM (vimentin)
- GAPDH (glyceraldehyde-3-phosphate dehydrogenase)
- NDRG1 (N-myc downstream regulated 1)
- TIMP3 (TIMP metallopeptidase inhibitor 3)
- CXCL8 (C-X-C motif chemokine ligand 8)
- CD44 (CD44 molecule (IN blood group))
- HLA-B (major histocompatibility complex, class I, B)
- MAP1B (microtubule associated protein 1B)
- HYCC1 (hyccin PI4KA lipid kinase complex subunit 1)
- IL6 (interleukin 6)
- ERO1A (endoplasmic reticulum oxidoreductase 1 alpha)
- TMEM158 (transmembrane protein 158)
- ERC2 (ELKS/RAB6-interacting/CAST family member 2)
- SERPINE2 (serpin family E member 2)
- PSD3 (pleckstrin and Sec7 domain containing 3)
- P4HB (prolyl 4-hydroxylase subunit beta)
- TMSB10 (thymosin beta 10)
- EXT1 (exostosin glycosyltransferase 1)
- MARCKS (myristoylated alanine rich protein kinase C substrate)
- CADM1 (cell adhesion molecule 1)
- FNDC3B (fibronectin type III domain containing 3B)
- TRIO (trio Rho guanine nucleotide exchange factor)
- KCNMA1 (potassium calcium-activated channel subfamily M alpha 1)
- STC1 (stanniocalcin 1)
- PRSS23 (serine protease 23)
- COL1A1 (collagen type I alpha 1 chain)
- LOXL2 (lysyl oxidase like 2)
- CDH13 (cadherin 13)
- PTMA (prothymosin alpha)
- HLA-C (major histocompatibility complex, class I, C)
- COL6A3 (collagen type VI alpha 3 chain)
- BRIP1 (BRCA1 interacting DNA helicase 1)
- SPARC (secreted protein acidic and cysteine rich)
- VEGFA (vascular endothelial growth factor A)
- ASPH (aspartate beta-hydroxylase)
- AGAP1 (ArfGAP with GTPase domain, ankyrin repeat and PH domain 1)
- NR3C1 (nuclear receptor subfamily 3 group C member 1)
- COL6A1 (collagen type VI alpha 1 chain)
- LGALS3 (galectin 3)
- PHLDA1 (pleckstrin homology like domain family A member 1)
- CALU (calumenin)
- RTN4 (reticulon 4)
- DCBLD2 (discoidin, CUB and LCCL domain containing 2)
- RAI14 (retinoic acid induced 14)
- PKM (pyruvate kinase M1/2)
- SMAD3 (SMAD family member 3)
- ITGA3 (integrin subunit alpha 3)
- HSPA5 (heat shock protein family A (Hsp70) member 5)
- SLC2A1 (solute carrier family 2 member 1)
- VEGFC (vascular endothelial growth factor C)
- GLIS3 (GLIS family zinc finger 3)
- NFAT5 (nuclear factor of activated T cells 5)
- ELL2 (elongation factor for RNA polymerase II 2)
- HSP90AA1 (heat shock protein 90 alpha family class A member 1)
- LMAN1 (lectin, mannose binding 1)
- HOOK2 (hook microtubule tethering protein 2)
- COL5A1 (collagen type V alpha 1 chain)
- EGFR (epidermal growth factor receptor)
- ITGB1 (integrin subunit beta 1)
- FTL (ferritin light chain)
- TPM1 (tropomyosin 1)
- MEF2A (myocyte enhancer factor 2A)
- HSP90B1 (heat shock protein 90 beta family member 1)
- CDK6 (cyclin dependent kinase 6)
- ANKRD11 (ankyrin repeat domain 11)
- ZC3HAV1 (zinc finger CCCH-type containing, antiviral 1)
- MYH9 (myosin heavy chain 9)
- DLG1 (discs large MAGUK scaffold protein 1)
- CALR (calreticulin)
- LGALS1 (galectin 1)
- CRIM1 (cysteine rich transmembrane BMP regulator 1)
- YBX1 (Y-box binding protein 1)
- HDAC9 (histone deacetylase 9)
- S100A10 (S100 calcium binding protein A10)
- SEMA5A (semaphorin 5A)
- PTGS2 (prostaglandin-endoperoxide synthase 2)
- F3 (coagulation factor III, tissue factor)
- COL1A2 (collagen type I alpha 2 chain)
- PABPC1 (poly(A) binding protein cytoplasmic 1)
- NAV1 (neuron navigator 1)
- ATP13A3 (ATPase 13A3)
- SLC39A14 (solute carrier family 39 member 14)
- RPS19 (ribosomal protein S19)
- SHB (SH2 domain containing adaptor protein B)
- SDC4 (syndecan 4)
- KLF7 (KLF transcription factor 7)
- SYNJ2 (synaptojanin 2)
- TENT5A (terminal nucleotidyltransferase 5A)
- SEPTIN9 (septin 9)
- RPLP1 (ribosomal protein lateral stalk subunit P1)
- SLC25A37 (solute carrier family 25 member 37)
- HLA-A (major histocompatibility complex, class I, A)
- ECE1 (endothelin converting enzyme 1)
- MYCBP2 (MYC binding protein 2)
- HILPDA (hypoxia inducible lipid droplet associated)
- QKI (QKI, KH domain containing RNA binding)
- GPC6 (glypican 6)
- EGR1 (early growth response 1)
- ITGA2 (integrin subunit alpha 2)
